Organism: Homo sapiens
Source: CM4AI KOLF21J CRISPRi Gene Perturbation Atlas, Harmonizome

Up-regulated genes (214):
ABCB11, ABHD4, ACKR1, ACP3, ADAM2, ADAM23, ADAM7, ADARB1, ADAT3, ADCY5, ADGRG3, ADTRP, ALAS2, ALDH3B1, ALYREF, AMHR2, ANGPTL5, ANGPTL8, ANO4, ARMC12, ART1, BDH1, BIK, BPNT2, C2orf72,
C3orf18, C9orf152, CALD1, CAPN13, CASP4, CCDC126, CCDC70, CCR6, CD209, CD8A, CD8B2, CDH26, CDK19, CDSN, CERS6, CFAP107, CHAD, CHRD, CHRDL2, CIROP, CKM, CLDN16, CLEC9A, CMTM5, CNNM2,
CPB2, CPZ, CTTN, CXCR2, CYP26A1, CYS1, DDX10, DKK2, DNAJB13, DNAJC22, DOK7, DPRX, DUOX2, DUSP29, EEF2, EPHB3, EPPK1, ETNPPL, FAM151A, FAM180B, FAM216B, FBXO11, FBXO40, FCN3, FGF20,
FGR, FOXA2, FOXD1, FOXP3, FZD4, GABRA6, GAD1, GATA6, GIPC3, GNG4, GNGT2, GOLGA6A, GPR176, GPR33, GPR61, GPR85, GPRC5D, GSDMD, GUCY2F, H2BK1, HAPSTR1, HCRTR1, HIF1A, HLA-DMB, HLF,
HORMAD2, HRCT1, ICAM5, IL17B, IL2RA, ITIH3, JMJD6, KCNA2, KCNE1, KCNS1, KCTD2, KLHL33, LANCL3, LAX1, LPA, MAGEB3, MAP3K7CL, MCIDAS, MEAF6, MEIOSIN, MGAT1, MISO1, MMP13, MPIG6B, MPL,
MT1M, MYBPC3, MYL10, NDC80, NEK9, NKX2-6, NLRP14, NLRP6, NPHS2, NYX, OR10A3, OR1L8, OR2A1, OTOF, PADI1, PADI3, PCDHAC2, PCDHGA9, PCDHGB2, PDE6C, PDIA2, PGLYRP2, PIAS3, PIM3, PLK1,
PRAM1, PRSS21, PTPN22, PTPRC, PTTG2, QNG1, RAB7B, RAG1, RALGDS, RFC4, RNF39, RUNX3, S100A5, S100A9, SBF1, SCML4, SEC14L3, SH2D4B, SH2D6, SLC22A11, SLC22A16, SLC22A23, SLC36A3, SLC6A12, SMCO3,
SMG6, SMPX, SNAI2, SOFU1, SOWAHB, SP6, SPEM1, SPINT4, SPMAP2L, STMN4, SUMF1, TAS1R3, TDRD15, TERB1, THSD1, THTPA, TLR10, TMEM121, TMEM235, TMPRSS3, TPH1, TREM2, TRIM55, TTBK1, TTC39C,
TYROBP, UROC1, USH1G, USP22, VAV1, VMO1, WFDC8, ZBTB42, ZDHHC11, ZNF24, ZNF678, ZNF697, ZNF746, ZSWIM4

Silenced gene: ZNF799
